TWIST1 (DataSet_01_252)
Homo sapiens, KnockTF

Method: differential expression after knockdown or knockout of a transcription factor or cofactor; direction is not given

Most changed genes, in the source's order (500):
LRRC74A, ERG, CD3E, UNC5B, LMAN1L, ANO5, GRP, ADAMTS18, SAXO5, NGRN, A1CF, TIMP3, ACTG2, TOX3, ACTA2, TAS2R41, CXCL8, NEUROG1, TAGLN, SPINK9, SOHLH1, VENTXP1, STK32A, OR14I1, LILRB3,
SAA1, REL-DT, P2RY12, TMEM163, NPSR1, DNTT, CD163L1, ANXA10, CHGA, LILRA6, GPR68, LOC286083, NELL1, FAM120A2P, IRAG1, ZPBP2, L1TD1, EGFL6, AMTN, COXFA4L3, SPINK4, FABP12, IL1A, ACP3, PLEKHG7,
ALMS1, CCDC42, SCIN, DCDC2, GJA10, C1QTNF8, PRNT, KLHL10, CLDN1, TNFRSF9, LOC100131176, LOC221122, HSD11B1, KYNU, ST8SIA5, MAL2, CD5L, PKD1L1-AS1, SLCO2B1, AKR1C3, DCC, TMEM156, LOC100128977, SERPINA5, DHRS3,
OXTR, FLT1, HLA-DMB, SLC44A4, GALNT8, ANKRD1, OLIG2, BHMT, OR1I1, A2ML1, ZSCAN21, ANGPTL4, DIO1, RAG2, FLJ37201, PLA2G2A, CALD1, TMEM98, PCDHAC2, SAA2, CCDC62, TRIM64, LOC401134, CH25H, MILR1,
PTPN22, CNN1, DACT2, WDR88, DDX43, ALDH1A2, LOC253573, TNFSF8, CCDC13, SIRPB2, CD80, SNCA, AMPD3, CFAP276, DKFZp434J0226, GNG2, SAMSN1, EGR3, TLR1, SLITRK2, AEBP1, CXCL1, HAO1, DMP1, C3,
AIM2, CTSS, TNFRSF10C, PLAU, LAMP1, TENM2, SYNPR, OR4N3P, THEM5, TEX56P, GLRA2, PLSCR2, CDC50B, NPPB, SLC16A10, SNORA12, PSG3, LINC00518, TAC1, FSTL5, ICAM1, TMEM100, CSF2, ALX3, ZNF534,
ANOS1, CNIH3, CLDN20, PAMR1, CXCL3, FPR2, FOXG1, PLET1, PIEZO2, C1orf210, FAM182B, LINC02908, ZNF90, FLJ32063, FGD5, LOC386597, SPAG17, MS4A3, LINC00312, BCL2A1, LHX2, LOC285375, DOCK4, ATF7IP, FGF19,
TMEM132A, AGBL2, BEX3, SP6, TCIM, OCSTAMP, IDO1, RNF212, SEMA5B, TUBA1A, LOC100129427, IGFBP3, KDR, ARRDC3, UNC13A, LINC00670, LOC201651, ESM1, ST6GALNAC5, PCGEM1, TLR7, ZNF662, SELL, MEST, HEMK1,
HMSD, STRA8, FLJ22536, MMRN1, HEYL, OR4D9, MCTP1, LIPH, EDN2, MSH4, SCG2, LYLDT1, LAPTM5, CCDC68, RFTN2, DHRS9, NEURL3, COL1A2, ZNF385D, CLRN2, CFH, GSC, DTX1, RMST, CCKBR,
PLA2G3, SAMD13, PPARGC1A, SLC10A2, CDRT15P2, JPH1, HOXB8, IFI6, KLK1, ACAN, IGSF11, LOC100132111, PMP2, MMP2, UNC13C, GDF6, ADAMTS5, GRB14, PSG1, FDCSP, RLN1, ABTB3, ETV1, DNAH7, LOC284648,
CEMP1, EDN1, FAR2P1, OR7G3, SPINK2, FHDC1, PCDHA8, DEFA6, LOC732275, MYH15, GAP43, EOMES, TMEM229A, AGMO, OR52B2, SPIC, PEAR1, SPP1, CCL22, LINC00051, NEFL, THY1, PCSK1, RFPL1, NTF3,
STON1-GTF2A1L, ERICH6, RPL13AP3, ESX1, FAM13C, HAND2-AS1, SOD2, EGR4, ADGRG1, CCDC81, DSCR8, GBP5, MCMDC2, CFHR3, APOL3, NRXN3, FES, ITGA2, LYPD5, SLC34A2, CMKLR2, MT1L, IGF2BP1, PNLIPRP2, ACVR1C,
TSPAN32, GPR156, COX14, ZNF682, COL21A1, KRT19, RLN3, RETREG1, LOC254312, PLA2G4A, OR2T2, OR6B2, CFAP77, MEGF6, SLFN12L, DEFB115, THBD, C1QTNF1, PROK1, MAGEA5P, PCDHA9, CNTFR, IRGC, SEPTIN1, ATP13A4,
HPGD, GAL3ST3, CXCR5, KCNB1, CDH13, IRF8, IFNE, B3GALT2, MPZL2, CYS1, CCL7, CHRM1, CRTAC1, FGFR2, SBSN, KIAA0319, LOC150185, TMPRSS11B, S100A13, ENPP3, LOC149773, STMND1, RIPK3, SMC1B, UTS2B,
FBXO40, ANK3, OR10K2, FRK, SFRP4, SPANXN1, TGFB2, EMCN, FBXO16, DAPK2, NTSR1, CDH15, CPN2, NPR3, SULF2, LOC339505, SLFN13, TNN, MGP, TNFAIP6, CLNK, OR2T5, TNNI3K, GGT8P, HIGD1B,
RGS17, MYOZ1, NINJ2, CLEC3B, ZNF582, PLAC9, MAEL, PROX2, GARIN3, NMU, MYL2, SLC9A9, PROZ, MADCAM1, CNTNAP2, MISP, PLAAT4, NKX6-1, TMPRSS12, GBX2, EPPK1, CXCL11, EVI2B, TAAR6, JSRP1,
LYVE1, HMGN5, H2AP, KRT34, STON2, NUPR1, PLEKHA6, ZNF717, LOC400236, SLITRK3, CLEC4E, SYCP3, FAM78B, G6PC2, APOC3, ANXA13, OR6K6, CD101, GPR87, LOC400794, ANKLE1, CLDN14, FAM184A, NKD2, SERPINE3,
KC6, LOC91149, FOXC2, CCDC17, FRS3, ECSCR, LMOD1, LINC00299, RRM2, ISG20, SBK1, SOCS6, FABP4, DNAJC12, TBX15, RNF43, TSPAN16, MYL9, SNX31, KIF9, MAK, MS4A10, XKRX, GNLY, LOC100240734,
KRT23, TMEM190, PSAT1, CCL26, MTHFD1, LOC285577, DMRTA1, POU2AF2, FILIP1, RASEF, TREM1, LOC728752, CCN2, LRRC32, ODAD4, MATN2, PKIA, LAMP3, ACY3, LINC00520, AOC3, NEFH, LOC100134368, RYR3, SFRP2,
NLGN3, KIAA1755, AMELX, NDST3, NOP10, LILRB2, PSG2, LOC646168, CDA, HLA-E, NTM, S1PR4, SPTSSB, LOC100216001, GABBR2, HSD3B1, LINC02909, VTCN1, TRAF1, SMIM3, CD96, GPRIN3, SLC35D3, CT62, COL4A4
